Organism: Homo sapiens
Source: Enrichr library RNAseq Automatic GEO Signatures Human
Set type: genes differentially expressed between conditions of a GEO RNA-seq study

Up-regulated or higher (250):
ACP5, ADGRE1, ADGRE2, ADTRP, AFDN, AKAP12, AL135787.1, AL590763.16, ALAS1, ALDOC, ALOX15B, ANXA3, ANXA8, ANXA8L1, AOPEP, APBB1IP, APOC1, ATL1, ATP1B1, BEX2, BEX4, BTG4, C19orf38, C1orf56, CAVIN3,
CCDC3, CCL17, CCN3, CCR6, CD300C, CD302, CD4, CD40, CD55, CD58, CD59, CD9, CDKN1C, CH507-9B2.3, CITED4, CKMT1A, CLDN5, CLEC4D, CLEC4E, CNR1, COBL, COL4A1, COL4A2, COXFA4L3, CR2,
CRADD, CREB3L3, CRIP1, CRIP2, CRYBA2, CSAG3, CST1, CST2, CST3, CST4, CST5, CTSB, CTSF, CTSL, CTSLP1, CTTN, CXCL2, CYP4Z1, CYRIA, CYSTM1, DAZL, DHRS2, DNAI1, DNAJC15, DUSP1,
DUSP13B, DUSP2, EFNB2, EMP2, EPSTI1, ETV7, FAM13A, FAM219A, FAM78B, FBXO17, FCER2, FCRL3, FERMT2, FNDC4, FOSL2, FRMD6, FSTL3, FXYD2, GGTA1P, GIMAP5, GNB4, GNG12, GPC5, GPR176, H1-1,
H2AJ, HAPLN3, HAS1, HES4, HLA-DRB3, HLA-DRB5, HOXB2, HYI, ID3, IFIT2, IGFBP1, IGFBP3, IGFBP7, IL15RA, IL2RA, INPP1, ISOC1, ITGBL1, JUN, KCNK6, KCNMA1, KIF1A, KIF26B, LAYN, LGALS3BP,
LRRC32, LST1, LXN, MAL, MAP3K13, MDK, MGST3, MOB3B, MOCS1, MPDZ, MS4A8, MT-ND1, MTND5P11, NALCN, NAPSA, NDRG1, NEK6, NEURL1B, NKX2-8, NOVA1, NPNT, NR4A2, NUAK2, NUDT11, ODAPH,
OPTN, OTOA, OXTR, PAX8, PDGFA, PDGFB, PDLIM4, PDX1, PHETA2, PHYH, PKIG, PLPP3, PPIC, PPM1N, PRAC2, PRR5, PRR7, PRUNE2, PTGR1, RAB13, RAB20, RAB32, RAB34, RAB9A, RASAL2,
REL, RGCC, RNF121, ROR2, RORC, RPL13P12, RPL23AP49, RPP25, RRAD, RRAGD, S100A10, SCHIP1, SDC4, SEPTIN11, SERPINA1, SERPINB1, SERPINB6, SFRP1, SFXN4, SGPP2, SH2D2A, SHISA4, SIX3, SLC12A5, SLC22A17,
SLC7A8, SLCO3A1, SMIM35, SNAP25, SNX9, SOCS2, SPHK1, SPINT2, SPOCK2, SPP1, SQOR, SSTR2, STAC, SYBU, SYK, SYNGR3, TAPBPL, TBKBP1, TCEAL3, TFPI2, TGFB1I1, THAP10, THY1, TIMP1, TLCD5,
TMEM54, TMOD1, TMPRSS4, TNFAIP6, TNFRSF11B, TNFRSF18, TNFRSF4, TNFRSF9, TP53I11, TRIM7, TSPAN18, TTC32, TTC39A, TYMP, UBD, UBE2B, UBXN10, UCHL1, VAT1L, WHAMMP2, WNT1, XCL1, ZBED2, ZNF518B, ZNF563

Down-regulated or lower (250):
AARD, ABI3, ACOT1, ACOT2, ACTRT3, ADA2, ADAM19, ADGRG5, ADORA2A, AIF1, AL078584.1, ANKRD55, ANKRD65, ANXA1, APOBEC1, ARL4C, ASB2, ASB9, ASS1, BATF3, BCAT1, BCHE, BCL11B, BEX3, BHLHE22,
C11orf21, C16orf54, C8orf88, CALHM2, CARD16, CARD17P, CASP1, CASP4, CCL1, CCL2, CCL5, CCR1, CCR5, CD33, CD3D, CD3E, CD3G, CD48, CD6, CD7, CD8A, CD8B, CD96, CD99, CDKN2A,
CENPV, CFH, CFHR1, CHDH, CLECL1, CORO1A, CRACD, CSF2RB, CST7, CTDSPL, CTSW, DHRS3, DMD, DMRT2, DYNLRB2, EEF1GP1, EMID1, EVL, F2R, FAH, FANK1, FKBP11, FOXP1, FUCA1, FUT7,
FYB1, GALNT6, GATD3, GJB2, GLUL, GNGT2, GPAT3, GPR141, GPR15, GPR18, GPR183, GPR68, GRAP2, GRB10, GSTM1, GZMA, HACD4, HCK, HCST, HDHD5, HLA-DRB6, HLA-DRB7, HLA-DRB8, HMGA1, HOXA10,
HOXB9, HPGD, HSD17B7P2, HSH2D, ID2, IGHV1OR15-1, IL17RB, IL23R, IL26, IL5, IL9, IL9R, ITM2C, JAML, JCAD, KIR2DL4, KLHL30, KLRB1, LAG3, LCK, LIME1, LPAR5, LRRC34, LRRTM3, MAP2K6,
MAP3K14, MARCKSL1, MATK, MBP, MGAT5, MIIP, MINAR2, MLC1, MLLT11, MOBP, MT1L, MTATP8P2, MYO1F, NCR1, NDN, NEDD9, NINJ2, NKD2, NMRK1, NT5DC2, NUGGC, OSM, OSTF1, PCDH8, PCED1B,
PDLIM2, PEX5L, PHACTR1, PHGDH, PI16, PIK3CD, PIM1, PLEK, PLEKHO1, POLR3G, PRKCE, PRKCH, PROK2, PSAT1, PTPRN2, PTPRO, PWP2, PYROXD2, RBPMS, RCAN2, RCBTB2, RETREG1, RGL4, RGMB, RHOBTB3,
RNF144A, RP11-1415C14.3, RP11-159J3.1, RP11-294C11.4, RP11-371A22.1, RP11-382A20.3, RP11-693N9.2, RP11-705C15.2, RPL37P4, RPL3P2, RPL7P22, RPTOR, SASH3, SCARB1, SCART1, SELL, SIX1, SLA2, SLAMF7, SLC2A8, SLC4A10, SLC4A7, SLCO4A1, SMARCA2, SNCA,
SNX7, SOAT2, SOX4, SOX5, SPATA3, SPNS3, SPON2, SSBP2, STAP1, STC2, TBC1D1, TESC, TFAP2A, TGM4, THBS4, TIGIT, TIMMDC1, TM6SF1, TMEM163, TMEM244, TMEM266, TMEM273, TNFRSF8, TNFSF14, TNIK,
TNNI2, TPSAB1, TRAV24, TRAV25, TRBC1, TRBC2, TRBV19, TRBV20-1, TRDV1, TRGC2, TRGV2, TRIB2, TSEN15, UBE2E1, UBE2SP1, UBE2T, VNN2, VSTM2B, WASH4P, WWC3, ZAP70, ZIC2, ZNF480, ZNF680, ZPLD1

Set: Pbm T-Cells Humanized-Mice Hu-Mice GSE102220 1
Study: GSE102220
